# CPC014 HA1E 6H-BRD-K50140147-10.0

Organism: Homo sapiens
Source: Enrichr library LINCS L1000 Chem Pert
Set type: genes differentially expressed after treatment with a drug or compound
Resource: https://clue.io/

Up-regulated or higher (110):
- GPC4 (glypican 4)
- ESM1 (endothelial cell specific molecule 1)
- NPAS2 (neuronal PAS domain protein 2)
- APRT (adenine phosphoribosyltransferase)
- CBLL1 (Cbl proto-oncogene like 1)
- NTRK2 (neurotrophic receptor tyrosine kinase 2)
- RREB1 (ras responsive element binding protein 1)
- NAXD (NAD(P)HX dehydratase)
- PTK2B (protein tyrosine kinase 2 beta)
- HUS1 (HUS1 checkpoint clamp component)
- GPR161 (G protein-coupled receptor 161)
- C5 (complement C5)
- TG (thyroglobulin)
- ANK2 (ankyrin 2)
- GABBR2 (gamma-aminobutyric acid type B receptor subunit 2)
- FZD9 (frizzled class receptor 9)
- FN1 (fibronectin 1)
- MEIS3P1 (Meis homeobox 3 pseudogene 1)
- CCL25 (C-C motif chemokine ligand 25)
- ZNRF4 (zinc and ring finger 4)
- CBX4 (chromobox 4)
- PIGH (phosphatidylinositol glycan anchor biosynthesis class H)
- MAP2K2 (mitogen-activated protein kinase kinase 2)
- NPEPL1 (aminopeptidase like 1)
- CYP1A2 (cytochrome P450 family 1 subfamily A member 2)
- VEGFA (vascular endothelial growth factor A)
- FFAR2 (free fatty acid receptor 2)
- MTMR7 (myotubularin related protein 7)
- PKLR (pyruvate kinase L/R)
- PRKAG2 (protein kinase AMP-activated non-catalytic subunit gamma 2)
- KLHL26 (kelch like family member 26)
- GET1 (guided entry of tail-anchored proteins factor 1)
- ATP2A3 (ATPase sarcoplasmic/endoplasmic reticulum Ca2+ transporting 3)
- INHBE (inhibin subunit beta E)
- MARS1 (methionyl-tRNA synthetase 1)
- ERG28 (ergosterol biosynthesis 28 homolog)
- LOXL1 (lysyl oxidase like 1)
- PRX (periaxin)
- ZRSR2 (zinc finger CCCH-type, RNA binding motif and serine/arginine rich 2)
- ADRA2C (adrenoceptor alpha 2C)
- FBXO24 (F-box protein 24)
- ABI2 (abl interactor 2)
- PTN (pleiotrophin)
- NRXN2 (neurexin 2)
- SOX11 (SRY-box transcription factor 11)
- RPA1 (replication protein A1)
- ECH1 (enoyl-CoA hydratase 1)
- ASTE1 (asteroid structure-specific endonuclease 1)
- SPINK2 (serine peptidase inhibitor Kazal type 2)
- HSPG2 (heparan sulfate proteoglycan 2)
- KCND3 (potassium voltage-gated channel subfamily D member 3)
- CWH43 (cell wall biogenesis 43 C-terminal homolog)
- TRIM13 (tripartite motif containing 13)
- WNT7A (Wnt family member 7A)
- CCNC (cyclin C)
- CTF1 (cardiotrophin 1)
- AURKA (aurora kinase A)
- POU3F2 (POU class 3 homeobox 2)
- TP53BP1 (tumor protein p53 binding protein 1)
- CLPX (caseinolytic mitochondrial matrix peptidase chaperone subunit X)
- LSM14A (LSM14A mRNA processing body assembly factor)
- SERPINB13 (serpin family B member 13)
- EDA (ectodysplasin A)
- NOTCH1 (notch receptor 1)
- KAT6A (lysine acetyltransferase 6A)
- FBXL12 (F-box and leucine rich repeat protein 12)
- IRS4 (insulin receptor substrate 4)
- GUCY1B2 (guanylate cyclase 1 soluble subunit beta 2 (pseudogene))
- NRP1 (neuropilin 1)
- TAF6 (TATA-box binding protein associated factor 6)
- DCAF11 (DDB1 and CUL4 associated factor 11)
- IGSF9B (immunoglobulin superfamily member 9B)
- IFT122 (intraflagellar transport 122)
- DHTKD1 (dehydrogenase E1 and transketolase domain containing 1)
- ASMT (acetylserotonin O-methyltransferase)
- REEP4 (receptor accessory protein 4)
- SERPINA6 (serpin family A member 6)
- PKP3 (plakophilin 3)
- TRAPPC3 (trafficking protein particle complex subunit 3)
- DEFB1 (defensin beta 1)
- ITCH (itchy E3 ubiquitin protein ligase)
- AK2 (adenylate kinase 2)
- ATP2C1 (ATPase secretory pathway Ca2+ transporting 1)
- PATJ (PATJ crumbs cell polarity complex component)
- WSB2 (WD repeat and SOCS box containing 2)
- IPO9 (importin 9)
- PLPBP (pyridoxal phosphate binding protein)
- INE1 (inactivation escape 1)
- TGM1 (transglutaminase 1)
- MNAT1 (MNAT1 component of CDK activating kinase)
- APOBEC3B (apolipoprotein B mRNA editing enzyme catalytic subunit 3B)
- DBI (diazepam binding inhibitor, acyl-CoA binding protein)
- IQCH (IQ motif containing H)
- POLD4 (DNA polymerase delta 4, accessory subunit)
- FLJ42627 (uncharacterized LOC645644)
- ASPA (aspartoacylase)
- RGS5 (regulator of G protein signaling 5)
- CAPN10 (calpain 10)
- CA14 (carbonic anhydrase 14)
- APOBEC3A (apolipoprotein B mRNA editing enzyme catalytic subunit 3A)
- PPP1R14B (protein phosphatase 1 regulatory inhibitor subunit 14B)
- ALDOB (aldolase, fructose-bisphosphate B)
- CLEC4A (C-type lectin domain family 4 member A)
- NBR1 (NBR1 autophagy cargo receptor)
- NCR3 (natural cytotoxicity triggering receptor 3)
- EHD2 (EH domain containing 2)
- AGPAT5 (1-acylglycerol-3-phosphate O-acyltransferase 5)
- PRDM5 (PR/SET domain 5)
- ANKRD10 (ankyrin repeat domain 10)
- NOLC1 (nucleolar and coiled-body phosphoprotein 1)

Down-regulated or lower (93):
ADM ATP2C1 TDP2 ABCA5 PLK1 NPR1 FAM153A APBB2 RAB27A C2 ASGR2 AP1M2 HTT DNAJC4 GGA1 CACNG4 CACNA1I FOXO4 ZNF148 HOMER2 ARNT2 EML3 BHLHE40 ASMTL BIRC7
BECN1 DNAL4 HNRNPH2 FAM149B1 CHD7 CFAP20 NALF1 APPBP2 SMNDC1 H3C11 ARRB2 EML4 HLA-DMA BRCA2 EIF4E2 WDR83OS C11orf71 PSMD9 TSKU EIF4EBP1 CHMP1B LINC01565 CITED2 CSH1 CARTPT
ABCA6 SH3BP5 NUP62 CENPS ACOT7 CCDC59 CCDC30 EIF2B3 TWF2 ARHGAP25 CCL5 ADCY2 CEP131 FAM222B DDR1 CXCR5 PHKG2 GP2 FAM50A KLHDC8A FGF5 FEV CACNB1 PRCP AICDA
RPS6KA1 DRAM1 DTX2 CEP72 CFLAR FRMD8 NRAS HCN2 CARMIL1 GTPBP1 BIRC3 TOP2A CADM4 CD164 ARFIP2 RAI14 DOCK5 BIN1
